Organism: Homo sapiens
Source: Enrichr library RNAseq Automatic GEO Signatures Human
Set type: genes differentially expressed between conditions of a GEO RNA-seq study

Up-regulated or higher (250):
ACTG1 AGAP1 AGPAT5 AGRN ALDH3B1 ALDH6A1 ALDOC AP5Z1 APEX2 ARG1 ARHGEF1 ARHGEF25 ATF5 ATP13A3 AZGP1 B4GALT5 BAHD1 BCAR1 BCKDHA BCL9 BCORL1 BIN3 BNIP3L BTG2 C19orf81
C8orf82 CA2 CAPN5 CBFA2T3 CBX2 CBX6 CCAR2 CCDC69 CCDC71L CCDC9 CCDC92 CCN1 CD36 CDYL CEBPD CHD5 CHPF CHST1 CHST2 CIMAP1B CLBA1 CNKSR3 COLGALT1 COPS7A CTD-2135J3.4
CTD-3138B18.4 CTSH CTTN CTXN1 CUL7 CXCR2P1 CXXC5 DAB2IP DDIT4 DMPK DMWD DSE DUSP1 DUSP8 E2F4 EGLN2 EGLN3 EGR1 EHD2 EHD4 EPHB4 ERV3-1 FAM124A FAM174B FAM50B
FANCF FCRLB FLCN FLNA FN3K FOXB1 FOXK2 FOXP4 FZD4 GALNT10 GATA2 GDF15 GOLGA2P7 GPRC5C GRINA GSDME GTF2IRD1 H6PD HELZ2 HERC5 HIC1 HMGCS1 HMOX1 ID2 IGBP1
IGF2R INTS14 IRF2BPL JUNB KANK2 KCNG1 KCNH2 KCNK1 KDM4B KDM6B KEL KIF1C KIF26A KIF5A KLF13 KLHDC8A LBH LDB1 LDLR LEMD2 LMO3 LSM14B MAFF MAFK MAP2K7
MAP7D1 MAPK4 MARCHF8 MARK4 MAST2 MAVS MECP2 MEIS3 MEIS3P1 MEN1 MEX3C MGRN1 MICALL2 MIDEAS MKNK2 MLLT6 MPST MSL2 MT1X MTHFR MVD MYADM MYC MYO1D NAB2
NACAD NGFR NHLH1 NIBAN2 NR2F2 NR4A1 NT5C OSGIN1 P2RY1 PCED1B PDPR PDXK PEAK1 PER2 PIK3C2B PLEC PLEKHG4 PLEKHH3 PLXNA1 PNCK POU3F3 PPARD PPP2R5B PPP3R1 PRDM11
PRNP PROB1 RAB40C RAP2B RAPGEF1 RAPGEFL1 RFXAP RIC8A RMND5B RNASET2 RNF213 RP11-45M22.4 RREB1 RUNX3 RXFP2 SCAF4 SCGN SDC3 SEMA4C SERPINE1 SH3PXD2A SHARPIN SIAH2 SLC12A9 SLC16A9
SLC25A37 SLC39A11 SLC4A1 SLCO2B1 SNRNP70 SNX9 SOX6 SOX7 SPRING1 SPTB SQSTM1 SREBF1 SSH3 ST3GAL2 STAT5B STK35 SYNJ2BP TAL1 TBC1D2 TCF3 TELO2 TGM2 THRA TLE3 TMC5
TMOD1 TNFRSF10D TNFRSF19 TOB2 TPCN1 TSLIG3C TSPAN14 TTC28 U2AF2 UBC UNC93B1 USP44 USP6NL VEGFA VGF VWCE VWF WDR81 WNT7A YAP1 ZBTB34 ZBTB7A ZC3H18 ZFP36L2 ZNF853

Down-regulated or lower (250):
RECK, CRBN, CHMP2B, DOCK11, DPY19L2P1, GLI2, MFSD6, MEST, TOMM22, CD84, NHLRC2, RGS18, DUSP5, DNM1L, TBC1D5, PEX3, TWSG1, SARAF, COXFA4, NHP2, IFI16, HOXB5, MS4A6A, PGK1, NDUFAB1,
RAB11A, SOD1, PSME1, TOGARAM2, ORAI1, CD93, SCPEP1, CD47, NCOA7, PLOD2, PRIM2, CDS2, RNF145, MMRN1, DCLRE1A, RWDD1, DICER1, SLC4A11, LYPLA1, HSD17B11, VPS13C, CAPZA2, NUS1P2, SUCLG1, TAGAP,
SYNJ2, ZNF260, ZNF702P, MYO5A, CNST, ITGAL, PLXDC2, APBB1IP, TWF1, TFEC, UBE2J1, TMEM263, GOLGA8N, CPNE2, VAV3, PLEK, ATP2B4, UROS, RSU1, AIF1, VCL, COX11, SERPINB6, GMCL1, SOD2,
MFSD1, RP11-365H23.1, SUB1, CCNA1, PTPN22, LTC4S, DENND1C, VANGL1, TCHH, ABCD3, UGT8, FABP5, GAPT, CD34, CREB3L2, CCDC28B, DYNC1LI2, ZNF430, COX7B, DOCK8, ALDH1A1, MCC, APPL1, HIPK2, AHR,
RCHY1, RSAD2, THBS1, RAB3IP, C17orf67, CTDSPL, GTF2IP4, MAPRE2, LAT2, COX6C, TNIK, PRKD3, TCEAL8, S100A11, HACD1, ADAM9, SAMD14, VDAC1, MB21D2, PPM1H, SEPTIN6, TNFRSF14, IPO7, FBXW11, TC2N,
RUMY2, ALCAM, PLXNA4, SMYD3, DERA, RAB1A, LPCAT2, CHRFAM7A, PREX1, ANXA5, STK39, FRAS1, PKIA, RYR3, SRGAP2D, CS, FLI1, FGD4, ZDHHC2, KIAA1586, CETP, CYYR1, GMFG, RFLNB, BMP6,
CAPG, NDUFAF6, SH2D3C, TUBA4A, CAVIN1, CELF2, SPARC, SLC30A5, SLIRP, CH507-9B2.1, NT5C3A, DDX6, FAR1, PLEKHA2, TXNDC5, IGSF10, GUCY1B1, WDFY4, CD44, GTF2H2, NAA38, F2RL2, TEK, RPP40, STX7,
ITGB1BP1, RNF113A, SWAP70, PIN4, SLC25A24P2, PECAM1, DYNLT5, NDUFB8, CARD6, CXorf38, RABAC1, CMPK2, ACOT11, RCBTB1, LDLRAD3, ABRACL, TRGC1, GP1BA, JAG1, MEIS2, ELOVL7, FKBP3, STK38, CDC14B, NXPE3,
SYPL1, MICB, SVOPL, NVL, NLK, NME1, PLCXD1, SACM1L, RNF144A, BAMBI, NUDCD1, FCER1A, SORT1, ROGDI, DAGLB, SLC45A3, SKP1, ARHGAP6, ARMH4, LUZP1, ARHGAP20, EFHC2, B2M, SLC25A30, NBDY,
QPCT, PTPRC, BMS1P1, GCSAML, PLXNC1, ADGRG5, IRAG1, PLEKHO1, RNF125, SH3TC2, IRAK3, DHRS7, TCEAL9, CD109, CDKN2AIP, WDR75, PAQR5, TMEM126B, ZNF280D, SMIM3, RNF141, KIF1B, ZNF419, COMMD7, POLR2L

Gene set: Rna-Binding Atxn2 Processes Megakaryopoiesis GSE131308 1
Study: GSE131308
